Gene list: CPC006 MCF7 6H-am580-10.0
Species: Homo sapiens
Database: Enrichr library LINCS L1000 Chem Pert
Set type: genes differentially expressed after treatment with a drug or compound
Resource: https://clue.io/

Up-regulated or higher (47):
ABHD6, AHCYL2, AKAP13, ANAPC5, ANXA2P1, API5, APIP, ARHGAP32, ATP2A3, BLNK, BLOC1S1, BNC2, BUB1, CALM1, CD81, CDH4, CENPN, CLEC7A, DICER1, EIF5A, ELL, EPCAM, FAIM, FKBP1A, FUBP1,
GABRR2, GDI2, HESX1, HFE, HK1, IQGAP1, ITGB5, ITGB6, KLHL26, MYO1F, NAV2, NUS1P3, OR10J1, RECK, S100A13, SORBS3, TG, TP53BP1, TRIM13, USP14, ZNF132, ZNF451

Down-regulated or lower (24):
TOR1A, CBX8, TMEM164, CCDC7, ATP8B4, ANKRA2, BCAT1, ATP6V0A1, NRG1, AAGAB, IL6ST, BRD3OS, LHX2, ADAM22, MARS1, IFNA14, DYNLL1, PTPN13, AKR1C1, ARHGAP35, KLHL27, ITPR1, ANO10, PPID
